# Translatome L10 R98S Supplementaryrna-Seq GSE106530 1

Organism: Mus musculus
Source: Enrichr library RNAseq Automatic GEO Signatures Mouse
Set type: genes differentially expressed between conditions of a GEO RNA-seq study

Up-regulated or higher (250):
1810009A15Rik, 2310030G06Rik, 4930407I10Rik, Abhd2, Abitram, Ada, Aen, Aire, Ak7, Alad, Apex1, Apobec3, Art5, Asb2, Atic, Atp8b5, Bax, Bbs7, BC049715, BC064078, Bccip, Bcr, Best3, Bivm, Blzf1,
Bmal1, Bnip5, Bola2, Bop1, Brms1, Bsn, Ca14, Ccdc137, Ccdc92, Ccng1, Cd200r2, Cd72, Cdca7, Cdcp2, Ces5a, Clec2l, Clnk, Crebzf, Csf2rb2, Cspg4, Ctbp2, Ctps1, Cxxc1, Cyb5rl, Cytip,
Dars2, Dctpp1, Ddias, Ddr1, Ddx21, Dglucy, Dlg3, Dnajb13, Dsel, Ebna1bp2, Eed, Eif2ak1, Eif2b3, Elof1, Elp1, Emc9, Ereg, Fam171a2, Fam53b, Farp1, Fastkd5, Fbxo27, Fbxo33, Fcf1, Fitm1,
Fmo1, Folr1, Galnt6, Ganc, Garin3, Glrx3, GM10040, GM10719, GM10800, GM10801, GM11168, Gm11853, Gm14399, Gm14400, Gm15542, GM17615, GM20390, Gm20458, Gm28438, GM42742, Gm4631, Gm5466, Gm6112, Gm8935, Gm9531,
Gm973, Gne, Gpa33, Gpr183, Grb7, H1f2, Hmcn2, Hvcn1, Icam2, Ifrd2, Igf1r, Inka1, Ipo13, Iqcg, Itih5, Jun, Kcnj6, Kdm2b, Kdm4c, Khk, Kif17, Kif24, Lbhd1, Lgals3, Lgals7,
Lpgat1, Lrtm2, Lyplal1, Mapda, Mapre3, Max, Mdn1, Me3, Mettl16, Mmachc, Mrps11, mt-Atp8, Mtrf1, Mylpf, Myo7a, Nanos1, Nasp, Nat10, Ndufb6, Nek10, Nfx1, Nherf1, Nhp2, Nme1, Noct,
Nol12, Nol6, Nop2, Nopchap1, Npm3, Nrxn2, Nucb2, Nucleolin, Nudcd2, Oas2, Ogfr, Or7e165, Orai3, Otud6b, Pcyt2, Phf23, Phf7, Pnma8a, Pno1, Poglut2, Polr1e, Ppil3, Ppp1r36dn, Prpf31, Prpf4,
Prss42, Psmd13, Psme2, Psph, Ptch2, Ptprcap, Rab3gap1, Rad23b, Rars2, Rbpms2, Rccd1, Rnf20, Rngtt, Rpgrip1, Rpl27a, Rps17, Rps8, Rrp12, Rrp7a, Sco2, Sephs2, Sh2d2a, Slc25a22, Slc38a6, Slco1a6,
Smap2, Smo, Snapc5, Snrnp48, Socs1, Spmip11, Ssc5d, St6galnac4, Supt5, Supt6, Surf2, Sv2c, Tert, Tex10, Thoc5, Tnfsf4, Tnk1, Tnni3, Trim2, Trmt1l, Trub1, Tspear, Tspyl4, Tst, Tufm,
Tulp1, Ubfd1, Uqcrh, Usp50, Utp11, Utp14a, Utp18, Vcp, Vkorc1, Wdr46, Wdr55, Xrcc5, Ybx1, Zdhhc25, Zfp207, Zfp518b, Zfp575, Zfp696, Zfp771, Zfp980, Zfp985, Zfp986, Zfp988, Zfyve1, Zmat3

Down-regulated or lower (250):
Olfm3, GM28048, Adgrg3, Slc36a2, Ank3, Slc48a1, Zmat1, Kcnn4, Dusp4, Lhfpl2, Zeb2, Bsg, Acta2, Cda, Acsl1, Cdkn2d, Ptpn22, Gbe1, Fat2, Add1, Ptprc, Itgb7, Sertad3, Dcaf15, Cd180,
Tlr4, Celf4, Pkn2, Zyx, Mast4, Tmem140, Fcgr2b, Nfil3, Clec5a, Celsr2, Spata1, Lrrd1, Ccr1, Frmpd3, Tspoap1, Grap2, Hcfc2, Egfl6, Tigit, Moxd2, Spidr, Adam8, Adora2b, Mtap, Eif4g3,
Adgre1, Ceacam1, Dync1li2, Rbpj, Snx2, Gm42674, Klf9, Rgs2, Epm2a, Ubxn11, Arl2bp, Gal3st4, Spef1l, Tns1, Gata2, Usp17la, S100a10, Siah1a, Elk3, Card19, Rbpj-ps3, Plec, Cetn4, 1110002E22Rik, Pygm,
Myof, Rasa2, Gpi1, Cacnb2, Mfsd12, Lrrc8c, Lst1, Magohb, Icosl, F13a1, Akr1b8, Runx1, Emilin2, Gxylt1, Ldlr, Lyl1, Nphp1, Btg1, Ap3s1, Fam3c, Arl11, Lgmn, Clcn3, Hip1, Rnf217,
Rala, Rdh14, Lpp, Mt1, Eeig2, Jcad, Cd69, Ttc39c, Fcgr1, Add2, Spire1, Gcnt1, Atg9b, Plp2, Vamp2, Polr2c, Arid5b, Psma2, Zc3h12a, Rab31, Scarb1, Lmna, Gm7694, Hmgb2, Disp1,
Ramp1, Atp8b4, Zfp608, Nrros, Emp3, Rab27b, Depdc5, Ptgr1, Bank1, Amfr, Lamtor4, Inafm1, Klf10, Egr3, Selp, Tiparp, Stx7, Tmem164, Dusp6, Clec4d, Antxr2, Fbxl5, Rap2b, Rgs12, Agtpbp1,
Coq9, Galnt11, Snx25, Prtn3, Crtc1, Mmp9, Phkb, Prag1, Dync2li1, Fads1, Apobec1, R3hdm2, Cd163, Krcc1, Gtpbp8, Syce2, Fyco1, Spata13, Tubb6, Atp2b1, Cadm4, Clec2i, Dusp7, Nxpe5, Pla2g4a,
Cpne2, Lonp1, Capn2, Ccdc180, Ahnak, Pfkp, Cask, Napepld, Nap1l3, Fhl3, Kcnk1, Smim20, Prkar2b, Adam9, Ccni, Pnpla8, Zscan26, Sapcd1, Myh3, Anxa2, Tnfrsf1a, Rasgrp4, Draxin, Olr1, Gnpda2,
Nedd9, Cd47, Plac1, C3ar1, Akr1e1, Anxa4, Zfp26, Cd200r1, Mindy2, Papss1, Arhgap45, Cped1, Sbno2, Gda, Tiam1, Hacd4, Plekhh2, Rai14, Kbtbd2, Plod1, Gm13237, Abcc1, Nfkbiz, Spp1, Sell,
Cbfa2t3, Gipc1, Gm10384, Nos1, Gstm2, S100a4, Casp3, Igfbp4, Ints12, Ndrg1, Clec4e, Me2, Fam50b, Mcu, Brwd1, Pi16, Zfp36l2, Dzip3, Tecr, Pik3cb, Alox5ap, Rps15a-ps5, Zc2hc1a, Id1, Irf2bp2

Study: GSE106530
